Organism: Homo sapiens
Source: DSigDB
Evidence: expression signature from Connectivity Map microarrays

Down in MCF7 cells (8):
ADD3, CYP1B1, FAM30A, JAK2, NR2F2, RBPMS, RGS16, ZMYND8

Up in MCF7 cells (37):
ABCC3 ABHD4 AKR1C1 AKR1C2 AKR1C3 ASNS CD55 DNAJB4 DUSP4 ETV5 FOSL1 GCLM GDF15 GRB10 HMOX1 HSPA1A HSPA1B HSPH1 MAFG ME1 NUPR1 OSGIN1 PMAIP1 SLC1A4 SLC7A11
TRIB3 TRIM16 TXNRD1 UGT1A1 UGT1A10 UGT1A3 UGT1A4 UGT1A5 UGT1A6 UGT1A7 UGT1A8 UGT1A9

Down in PC3 cells (12):
BCL2L1, CCN2, CCNE2, FOXA2, GBX2, GLI3, H1-0, H1-3, IL1B, MAP2K6, PLPP3, PTX3

Up in PC3 cells (45):
- ABHD3 (abhydrolase domain containing 3, phospholipase)
- ABHD4 (abhydrolase domain containing 4, N-acyl phospholipase B)
- AKR1B10 (aldo-keto reductase family 1 member B10)
- AKR1C1 (aldo-keto reductase family 1 member C1)
- AKR1C2 (aldo-keto reductase family 1 member C2)
- AKR1C3 (aldo-keto reductase family 1 member C3)
- AMIGO2 (adhesion molecule with Ig like domain 2)
- ARG2 (arginase 2)
- ASNS (asparagine synthetase (glutamine-hydrolyzing))
- CHAC1 (ChaC glutathione specific gamma-glutamylcyclotransferase 1)
- DDIT3 (DNA damage inducible transcript 3)
- DDIT4 (DNA damage inducible transcript 4)
- DHRS9 (dehydrogenase/reductase 9)
- DNAJB2 (DnaJ heat shock protein family (Hsp40) member B2)
- DNAJB4 (DnaJ heat shock protein family (Hsp40) member B4)
- DNAJB9 (DnaJ heat shock protein family (Hsp40) member B9)
- FICD (FIC domain protein adenylyltransferase)
- GABARAPL1 (GABA type A receptor associated protein like 1)
- GABARAPL3 (GABA type A receptor associated protein like 3 (pseudogene))
- GCLC (glutamate-cysteine ligase catalytic subunit)
- GCLM (glutamate-cysteine ligase modifier subunit)
- GDF15 (growth differentiation factor 15)
- HERPUD1 (homocysteine inducible ER protein with ubiquitin like domain 1)
- HIRA (histone cell cycle regulator)
- HMOX1 (heme oxygenase 1)
- HSPA1A (heat shock protein family A (Hsp70) member 1A)
- HSPA1B (heat shock protein family A (Hsp70) member 1B)
- HSPA6 (heat shock protein family A (Hsp70) member 6)
- HSPH1 (heat shock protein family H (Hsp110) member 1)
- MACIR (macrophage immunometabolism regulator)
- MAFG (MAF bZIP transcription factor G)
- NUPR1 (nuclear protein 1, transcriptional regulator)
- OSGIN1 (oxidative stress induced growth inhibitor 1)
- P4HA2 (prolyl 4-hydroxylase subunit alpha 2)
- PCK2 (phosphoenolpyruvate carboxykinase 2, mitochondrial)
- PDGFA (platelet derived growth factor subunit A)
- PMAIP1 (phorbol-12-myristate-13-acetate-induced protein 1)
- SLC3A2 (solute carrier family 3 member 2)
- SLC7A11 (solute carrier family 7 member 11)
- SQSTM1 (sequestosome 1)
- TRIB3 (tribbles pseudokinase 3)
- TRIM16 (tripartite motif containing 16)
- UGDH (UDP-glucose 6-dehydrogenase)
- UNKL (unk like zinc finger)
- ZSCAN31 (zinc finger and SCAN domain containing 31)

Compound: semustine
